Tasimelteon
Homo sapiens, Enrichr library Proteomics Drug Atlas 2023

Set type: proteins whose abundance changes after treatment with a compound
Resource: https://www.nature.com/articles/s41587-022-01539-0

Up-regulated or higher (145):
ACTBL2, AEBP2, ALKBH1, ALPK1, ARHGAP23, ARL4A, ARSK, ATP6V0D1, AURKAIP1, BDH2, BTF3, CABLES1, CCDC34, CCDC88A, CCDC90B, CDCA7, CEP295, COMMD3, COPS4, COPS7B, COPZ1, COQ9, CRIM1, CST6, CSTF2,
CTNND2, CTU1, DCLK2, DCLRE1B, DDX11, DNAJC30, DOCK10, DRC4, DYNLRB1, EEF1A1, EIF3K, ENC1, ERICH5, FKTN, FRMD5, GABARAPL1, GAS6, GATA6, GLI2, GPBP1L1, GRK5, H1-2, H3C1, H4C1, HOXA7,
HOXB4, HSD17B7, IMMP2L, ING1, IQSEC2, KBTBD11, KIFC3, LARGE2, LRP11, LYPLA2, MALSU1, MARCKSL1, MCEE, MIIP, MIMS1, MIS12, MPV17L2, MRFAP1, MSMO1, MTPN, NAA20, NACC2, NFKBIE, NOS3, NUTF2,
PAQR7, PDE5A, PGLS, PIMREG, PIP, PLCL2, PLEC, PLEKHA8, PLEKHG3, PLEKHG6, PNKD, POP5, POTEI, PSRC1, PTRHD1, PUS10, RASSF5, RBM4B, RHBDD1, RILPL2, RNH1, RPL10, RPL26, RPSA, RUNX1,
SESTD1, SETD6, SF3B5, SHMT2, SLC1A3, SLC25A21, SLC26A2, SLC39A11, SON, SP110, SP2, SPATA33, STC2, SVIP, TBC1D13, TBC1D22B, TCF12, TEC, TEP1, THAP1, TIPE1, TMCO6, TMEM101, TNNI3K, TPX2,
TRAIP, TRAPPC6A, TRIAP1, UBE2E2, UBE2G2, UBE2W, UBXN2B, UCHL5, UCK1, WASHC3, WDR20, WDR89, YIPF6, ZBTB44, ZFHX4, ZMYND19, ZNF185, ZNF407, ZNF410, ZNF770

Down-regulated or lower (141):
ABHD2 ADGRE2 ADGRF1 AKTIP AP1S2 AP4M1 ARMC5 ATF6B BAG3 BCAR3 BMP4 BRD10 CALU CARD8 CCDC158 CCDC82 CCNYL1 CDKN1B CEP89 CILP2 CKS1B CLCN5 CSGALNACT2 CSNK1G3 CTDNEP1
CTSV CUTA CYBRD1 CYP2U1 DEGS1 DEPDC1 DST EBAG9 EIF3C EIF4EBP2 ENTPD2 EWSR1 FBXO44 FKBP1A FUBP1 FZR1 GALNT4 GLDC HDAC4 HIVEP2 HMOX1 HSPA12B HSPG2 IMMT KAT14
KCNN4 KCTD6 KDM5A KLHL12 KLK6 KMT2B LAPTM4A MAF1 MAST1 MAST3 MBP MDM2 MED29 MYT1 NDFIP1 NDUFAF6 OAF OTUB2 PCBD2 PCSK9 PDRG1 PLAAT3 PLAUR PML PNPO
POLR2J PRR3 PSAP PXDN QPCTL RAD51 RAET1G RBL2 RCN1 RERE RGP1 RNASEL RNF167 RUNX3 SARDH SCAPER SCLT1 SEC22A SEC24D SELENOK SERINC5 SEZ6L2 SF3B4 SGCB SIGIRR
SIX5 SLC25A39 SLC35F2 SNRPC SNRPF SPATA13 SPIDR SRRD SRSF9 SRXN1 STEAP2 STMN1 STMN2 STX10 TEN1 TIPIN TMEM131L TMEM41A TMEM59 TMEM9B TNKS2 TP53I11 TPM3 TPM4 TSSC4
TTC3 TTLL4 TTN USP18 VGLL4 VMA22 WWOX ZBED2 ZC3H12A ZDHHC2 ZFP62 ZGRF1 ZMAT5 ZNF428 ZNF518A ZNF689
